Organism: Homo sapiens
Source: CM4AI KOLF21J CRISPRi Gene Perturbation Atlas, Harmonizome

Up-regulated genes (449):
FXYD1, AMDHD1, ANKRD31, NDUFAB1, FAM222A, MLLT6, CTU1, SPDYE10, ZNF688, SACK1G, TMEM41A, FLNC, MRLN, ZBTB47, EIF1AD, NHLH1, ANGPT4, GABRG3, MORC4, BCO1, H2AC21, ISM2, FSCN3, WLS, ADCY6,
TMT1B, SYT4, SLC15A5, CCSER1, BNC1, B3GNT4, CYBA, DRD3, ZNF165, STYXL2, DMPK, CACNB3, AP4B1, GPNMB, RER1, ALOX15, SLC2A1, PMM2, NDUFB11, NOXRED1, FMNL1, TSNARE1, ZFP28, FOXD1, PLCG2,
DEUP1, CCL28, BSCL2, ELP5, ATP8B3, PTGDS, AVIL, POSTN, SH3RF2, LOC112694756, TMEM151A, CPEB2, LYL1, ATP5ME, TCAF1, IQCJ, DENND1C, ZNF599, SLC5A9, CMKLR1, TLR5, SPNS2, TP73, SIDT1, NAA10,
PIAS3, MYH15, KPNA7, STRAP, WRAP53, JOSD2, BDNF, BHLHA15, MCCD1, HSBP1L1, POLR2K, POU4F1, TRIM69, SCAMP4, TINCR, CADM3, OAT, KLHDC1, AKR1D1, ALCAM, VPS37D, H4C4, SAPCD1, H2AC7, NEIL1,
GMPR, CDC42BPG, CCDC184, NECAP2, GMPPB, TIGD1, FASTKD5, C2orf92, ZNF624, PATL2, GNPDA1, EHBP1L1, MEIS2, AMH, CCAR2, MROH6, GABRR2, APRT, ABTB1, MAB21L2, SCTR, GDPGP1, HLA-DPA1, PCOLCE, C19orf33,
FA2H, TINF2, SLC7A10, CCDC160, DCLRE1A, GPR34, PLAGL1, JAGN1, ZBTB48, FAM110D, AOAH, FRMD1, GFM1, FXYD2, CACNG1, HTR1D, POP5, CARMIL2, NPIPB7, FHIP2B, MAML1, SCN4B, ANKRD29, ADAT2, UBE2W,
COL9A2, CHST2, ADGRA2, DERL3, ZNF750, SIX3, CCNA2, PCDHAC2, MTCL1, NPM1, ICAM4, PPP1R9B, CREB3, C10orf143, ICOSLG, DCAF12L1, WFS1, BANK1, NR3C1, NPFFR1, SAXO5, ODAD4, LMO2, GGTA1, FZD8,
ADGRG6, NPHP1, DXO, CCDC158, SLC41A1, FBXO43, TNFRSF25, HIP1R, PPP1R3D, AHNAK2, SVOP, ACKR4, APLN, ARHGAP40, ZBTB34, COL6A3, HEATR4, PPP1R1B, CRYGS, HSPB2, DAXX, C2orf78, DYRK3, RAB40B, RP1,
CTU2, SYNDIG1L, HYI, BRINP1, GLIPR1, ULBP3, SMARCE1, PCDHA9, CYB561D2, ILDR1, C1orf216, PIGV, ESPNL, LEAP2, NECTIN4, MALRD1, TNS1, KDM8, FOXB1, ATP5F1E, SMG8, ISCA2, HES4, HES2, MROH8,
SNAP25, MFSD6, FMNL3, ATP12A, TMEM233, ATG4D, CCDC47, CCDC116, ZDHHC1, ARF1, BHMT, GADL1, SHISA4, SNX29, F3, SLC2A7, MATCAP2, AKR7L, TENT4B, NOMO2, TMEM114, LRRC10B, UMODL1, TSLIG3C, RPA4,
ZNF888, RBPJL, KLF15, CNDP1, CCDC81, SAMD10, ZKSCAN3, CASQ1, IFT70A, MAP6D1, NOS3, GLB1L2, CACNB1, NT5DC2, MICOS10-NBL1, GLRA3, SPOCD1, MRI1, CDCP2, PIK3IP1, ACVR1C, OGFRL1, REEP1, FST, CSGALNACT1,
PCDHAC1, RNF25, OGDHL, FAAH, FAM9C, GCC1, RPGRIP1, PCDHGB4, DCK, BIK, GLIPR1L2, GHDC, NICN1, TNFRSF11B, CNTNAP3C, CERK, GRHL3, MINDY4, AZU1, HARBI1, TSEN15, SIRT2, KLK13, CHMP6, SMIM38,
ETFBKMT, ADGRL4, PLPP7, NOTCH2NLA, SPMIP9, ZNF584, PCDHGA9, ELOVL2, LRFN2, TRIM17, TNS4, SF3A1, VEGFC, NDST3, ZNF222, AMDHD2, IFI16, RGN, MNT, GSDMB, CSTB, NOL4L, FAM90A1, NPHS1, CYP4Z1,
ATG2A, CRIP1, PTCHD4, ANO9, GPKOW, MINAR1, STAB1, PPL, PPP1R13L, P2RX5, RAX, PIH1D2, ARL2BP, FN3K, STS, MAP3K6, OOSP3, GOLGA8H, ELF4, SHOX, ADAMTS7, C1QTNF7, PRKAB1, PON3, LHPP,
MGAT4D, SAP25, ZNF350, HUS1B, ERMARD, MED25, EHD4, MYOCOS, NES, CABP1, PFDN1, CDHR2, LRATD1, CD86, NBPF9, TAS2R4, RHOB, GPR87, ZNF526, TMPRSS9, IGSF23, ANO2, H3C4, ALAS2, QTRT2,
NFILZ, TBX19, ZNF367, PHETA2, SLC39A5, H1-4, RASSF6, ADORA2A, ASGR1, KRT86, TULP2, LRRC24, PDGFB, DIABLO, ADORA1, TAPBPL, KEL, HEMK1, SATL1, SLC8B1, KCTD16, BTBD18, ABCC6, OLAH, CFAP418,
GRIK3, KRI1, MIEF2, TOMM6, DAPK3, TGFBR1, RSPH14, KIRREL2, BSG, NONO, MATN4, GJC2, CUBN, SLC25A10, NRIP2, CTSO, DCAF4, CHST4, ARRDC1, LIMCH1, CISH, PLXNA3, TECR, RAB11A, UBXN1,
MOG, SMTNL2, MICALL2, MSL2, SUSD5, HES3, ARRDC3, DIMT1, BTBD17, NXPH1, RBBP9, EMP3, SEPTIN4, CHADL, CD163, SLC15A1, GPR68, CIMAP3, BROX, CRYBG1, GBGT1, ZNF214, WEE1, SYNJ1

Silenced gene: HEATR1
